GSE233140 2 V 1 DOXYCYCLINE HUMAN
Homo sapiens, Enrichr library RummaGEO DrugPerturbations 2025

Study: GSE233140
Set type: genes differentially expressed after treatment with a drug or compound
Resource: https://rummageo.com/

Down-regulated or lower (11):
GRAPL, UNC13A, SIM2, PCDHGC4, THRSP, PRCD, CRMP1, SIX3, COL9A1, NT5DC2, TULP2
